# BRD-K79090631_CGP-60474_HS578T_24_h_1.11_um

Organism: Homo sapiens
Source: Harmonizome dataset LINCS L1000 CMAP Signatures of Differentially Expressed Genes for Small Molecules
Set type: small molecule perturbation
Association: gene-small molecule associations by differential expression of gene following small molecule perturbation
Measurement: gene expression by L1000 assay

Increased expression (152):
1060P11.3, ADD3, ADH1B, ADIRF, AIDA, ALDH5A1, AMFR, ANGPTL2, AOX1, AQP1, ASPN, ASS1, ATF3, BBX, BLNK, C1R, C3, C7, CADM1, CAMP, CCL20, CCL5, CCNA1, CD2, CD3D,
CD4, CD84, CD9, CFB, CFD, CILP, CLEC2B, CLEC7A, COL10A1, COL11A1, COMP, CPE, CSRP2, CSTA, CTSV, CXADR, CXCL10, CYP26A1, CYP2J2, CYP4B1, DPT, DSP, DUSP4, ECM2, EGFL6,
EGR1, EGR3, EIF5A, EPHX1, ERBB4, ESR1, EXPH5, F11R, F13A1, FBLN1, FGFR3, FGL2, FHL1, FLRT2, FOSB, FPR3, FRY, FYB1, GADD45B, GNAI1, GPM6A, GPNMB, GUCY1A1, GUK1, HLA-DPA1,
HPSE, IDO1, IDS, IER3, IFITM1, IL1B, IL1R1, IL7R, ITGBL1, ITM2C, KNG1, KRAS, KRT19, LCN2, LGMN, LRRC15, LSR, LTBP1, MAN1A1, MDFIC, MFAP5, MMP9, MOXD1, MXRA5, NHERF1,
NMU, NR4A1, NR4A2, PARP8, PCSK6, PDE2A, PERP, PGGHG, PLAGL1, PLEKHA5, PLLP, PLPPR4, PRAME, PRKAR2B, PRKCQ, PTGDS, RAB25, RABGAP1L, RARRES2, RNF130, RPL31, RRAGD, RSAD2, S100A8, SCNN1A,
SELENOP, SERPINA5, SERPINF1, SERPING1, SFRP4, SH3BGRL, SH3YL1, SLC39A4, SOD2, SPON1, ST6GALNAC5, SYNGR2, TFPI2, THY1, TIMP3, TPD52, TPP1, TSPAN13, TSPAN7, TUSC3, TYROBP, VAV3, VNN1, VTCN1, WASF1,
XIST, ZNF331

Decreased expression (86):
- ABCF3 (ATP binding cassette subfamily F member 3)
- AKR1B10 (aldo-keto reductase family 1 member B10)
- APOBEC3B (apolipoprotein B mRNA editing enzyme catalytic subunit 3B)
- ARHGEF2 (Rho/Rac guanine nucleotide exchange factor 2)
- CALML5 (calmodulin like 5)
- CCNA2 (cyclin A2)
- CDC20 (cell division cycle 20)
- CEBPB (CCAAT enhancer binding protein beta)
- CLTA (clathrin light chain A)
- COA3 (cytochrome c oxidase assembly factor 3)
- CRK (CRK proto-oncogene, adaptor protein)
- DDIT4 (DNA damage inducible transcript 4)
- DDX10 (DEAD-box helicase 10)
- EIF2S2 (eukaryotic translation initiation factor 2 subunit beta)
- EPS8 (EGFR pathway substrate 8, signaling adaptor)
- FABP7 (fatty acid binding protein 7)
- FOSL1 (FOS like 1, AP-1 transcription factor subunit)
- FZD7 (frizzled class receptor 7)
- GABRP (gamma-aminobutyric acid type A receptor subunit pi)
- GLOD4 (glyoxalase domain containing 4)
- HMGCS1 (3-hydroxy-3-methylglutaryl-CoA synthase 1)
- HMOX1 (heme oxygenase 1)
- HSPA8 (heat shock protein family A (Hsp70) member 8)
- IDI1 (isopentenyl-diphosphate delta isomerase 1)
- IGHM (immunoglobulin heavy constant mu)
- IGKV1-5 (immunoglobulin kappa variable 1-5)
- IMPDH2 (inosine monophosphate dehydrogenase 2)
- JCHAIN (joining chain of multimeric IgA and IgM)
- KCNJ16 (potassium inwardly rectifying channel subfamily J member 16)
- KEAP1 (kelch like ECH associated protein 1)
- KIF20A (kinesin family member 20A)
- KLHL41 (kelch like family member 41)
- KRT15 (keratin 15)
- LASP1 (LIM and SH3 protein 1)
- LBR (lamin B receptor)
- MAPRE1 (microtubule associated protein RP/EB family member 1)
- MARCKS (myristoylated alanine rich protein kinase C substrate)
- MARCKSL1 (MARCKS like 1)
- MCAM (melanoma cell adhesion molecule)
- MKNK2 (MAPK interacting serine/threonine kinase 2)
- MMP7 (matrix metallopeptidase 7)
- MPRIP (myosin phosphatase Rho interacting protein)
- MYBPC1 (myosin binding protein C1)
- NEB (nebulin)
- NES (nestin)
- NUP62 (nucleoporin 62)
- PACSIN2 (protein kinase C and casein kinase substrate in neurons 2)
- PCNA (proliferating cell nuclear antigen)
- PEX11A (peroxisomal biogenesis factor 11 alpha)
- PLIN2 (perilipin 2)
- PLK1 (polo like kinase 1)
- POU2AF1 (POU class 2 homeobox associating factor 1)
- PSMD11 (proteasome 26S subunit, non-ATPase 11)
- PTX3 (pentraxin 3)
- PUF60 (poly(U) binding splicing factor 60)
- PWP1 (PWP1 homolog, endonuclein)
- RAE1 (ribonucleic acid export 1)
- RIN2 (Ras and Rab interactor 2)
- SCAND1 (SCAN domain containing 1)
- SCGB2A2 (secretoglobin family 2A member 2)
- SMAD3 (SMAD family member 3)
- SMC4 (structural maintenance of chromosomes 4)
- SOX9 (SRY-box transcription factor 9)
- SRC (SRC proto-oncogene, non-receptor tyrosine kinase)
- SRGN (serglycin)
- SRSF1 (serine and arginine rich splicing factor 1)
- SYNCRIP (synaptotagmin binding cytoplasmic RNA interacting protein)
- TCN1 (transcobalamin 1)
- TFF1 (trefoil factor 1)
- TIMM9 (translocase of inner mitochondrial membrane 9)
- TIPARP (TCDD inducible poly(ADP-ribose) polymerase)
- TM4SF1 (transmembrane 4 L six family member 1)
- TPX2 (TPX2 microtubule nucleation factor)
- TRAM2 (translocation associated membrane protein 2)
- TRAPPC3 (trafficking protein particle complex subunit 3)
- TXLNA (taxilin alpha)
- TXNRD1 (thioredoxin reductase 1)
- TYMS (thymidylate synthetase)
- UBE2C (ubiquitin conjugating enzyme E2 C)
- UBE2S (ubiquitin conjugating enzyme E2 S)
- USP22 (ubiquitin specific peptidase 22)
- WSB1 (WD repeat and SOCS box containing 1)
- XBP1 (X-box binding protein 1)
- YTHDF1 (YTH N6-methyladenosine RNA binding protein F1)
- YWHAE (tyrosine 3-monooxygenase/tryptophan 5-monooxygenase activation protein epsilon)
- ZIC1 (Zic family zinc finger 1)
